Organism: Homo sapiens
Source: Enrichr library LINCS L1000 Chem Pert
Set type: genes differentially expressed after treatment with a drug or compound
Resource: https://clue.io/

Up-regulated or higher (31):
ABHD4 ACP1 ADCY2 ANXA2P1 ANXA2P2 ASRGL1 C5 CASP1 CNTN1 CPA2 CREBZF EDA2R ERMP1 FIS1 FRS3 GDI2 GM2A HACD3 HCRTR2 LGALS8 MNAT1 PLS1 PLXNA1 PRX PTK2B
RPL18 SIKE1 SLC22A1 SOX11 SRC SYT11

Down-regulated or lower (34):
- APOA1 (apolipoprotein A1)
- LMX1B (LIM homeobox transcription factor 1 beta)
- KLF3-AS1 (KLF3 antisense RNA 1)
- EGFR (epidermal growth factor receptor)
- ATP2B1 (ATPase plasma membrane Ca2+ transporting 1)
- OCEL1 (occludin/ELL domain containing 1)
- USP7 (ubiquitin specific peptidase 7)
- EHD2 (EH domain containing 2)
- BBS4 (Bardet-Biedl syndrome 4)
- ADRA1A (adrenoceptor alpha 1A)
- HS6ST1 (heparan sulfate 6-O-sulfotransferase 1)
- ITCH (itchy E3 ubiquitin protein ligase)
- DDR2 (discoidin domain receptor tyrosine kinase 2)
- LRRC14 (leucine rich repeat containing 14)
- APC2 (APC regulator of Wnt signaling pathway 2)
- IL16 (interleukin 16)
- ARSD (arylsulfatase D)
- GSAP (gamma-secretase activating protein)
- TDRD3 (tudor domain containing 3)
- AQP7 (aquaporin 7)
- ABCA6 (ATP binding cassette subfamily A member 6)
- APOC1 (apolipoprotein C1)
- CDC42EP4 (CDC42 effector protein 4)
- EP400 (E1A binding protein p400)
- EPS15 (epidermal growth factor receptor pathway substrate 15)
- NRSN2 (neurensin 2)
- COMMD8 (COMM domain containing 8)
- PNMA2 (PNMA family member 2)
- COL4A3 (collagen type IV alpha 3 chain)
- PIP4K2A (phosphatidylinositol-5-phosphate 4-kinase type 2 alpha)
- ABCC5 (ATP binding cassette subfamily C member 5)
- LRPAP1 (LDL receptor related protein associated protein 1)
- PIP (prolactin induced protein)
- AGO1 (argonaute RISC component 1)

Gene list: CPC019 HT29 6H-BRD-K05197617-10.0
